Organism: Homo sapiens
Source: Enrichr library LINCS L1000 Chem Pert
Set type: genes differentially expressed after treatment with a drug or compound
Resource: https://clue.io/

Up-regulated or higher (36):
- AGTR1 (angiotensin II receptor type 1)
- AKR1B1 (aldo-keto reductase family 1 member B)
- AKR1B10 (aldo-keto reductase family 1 member B10)
- BTG3 (BTG anti-proliferation factor 3)
- CDKN1A (cyclin dependent kinase inhibitor 1A)
- CRYBG1 (crystallin beta-gamma domain containing 1)
- CXCL14 (C-X-C motif chemokine ligand 14)
- DUSP6 (dual specificity phosphatase 6)
- EIF5A (eukaryotic translation initiation factor 5A)
- ENO2 (enolase 2)
- F2RL1 (F2R like trypsin receptor 1)
- FABP4 (fatty acid binding protein 4)
- G0S2 (G0/G1 switch 2)
- GNG11 (G protein subunit gamma 11)
- GSDME (gasdermin E)
- HERPUD1 (homocysteine inducible ER protein with ubiquitin like domain 1)
- IER3 (immediate early response 3)
- IGFBP7 (insulin like growth factor binding protein 7)
- MAFF (MAF bZIP transcription factor F)
- MICALL1 (MICAL like 1)
- MXRA7 (matrix remodeling associated 7)
- NEDD9 (neural precursor cell expressed, developmentally down-regulated 9)
- NEFL (neurofilament light chain)
- PALLD (palladin, cytoskeletal associated protein)
- PNMA8A (PNMA family member 8A)
- S100A6 (S100 calcium binding protein A6)
- SAT1 (spermidine/spermine N1-acetyltransferase 1)
- SERPINE1 (serpin family E member 1)
- SRPX (sushi repeat containing protein X-linked)
- STC2 (stanniocalcin 2)
- TM4SF1 (transmembrane 4 L six family member 1)
- TNFRSF21 (TNF receptor superfamily member 21)
- TSPAN13 (tetraspanin 13)
- UGCG (UDP-glucose ceramide glucosyltransferase)
- VEGFC (vascular endothelial growth factor C)
- VIM (vimentin)

Down-regulated or lower (39):
- AOC1 (amine oxidase copper containing 1)
- ASS1 (argininosuccinate synthase 1)
- CD200 (CD200 molecule)
- CITED2 (Cbp/p300 interacting transactivator with ED-rich tail 2)
- COL1A2 (collagen type I alpha 2 chain)
- DDC (dopa decarboxylase)
- DMD (dystrophin)
- ENPP2 (ectonucleotide pyrophosphatase/phosphodiesterase 2)
- EPHX1 (epoxide hydrolase 1)
- GATM (glycine amidinotransferase)
- HBB (hemoglobin subunit beta)
- HMGB3 (high mobility group box 3)
- HSPD1 (heat shock protein family D (Hsp60) member 1)
- IGL (immunoglobulin lambda locus)
- IL17RB (interleukin 17 receptor B)
- KCNMA1 (potassium calcium-activated channel subfamily M alpha 1)
- LGR4 (leucine rich repeat containing G protein-coupled receptor 4)
- LGR5 (leucine rich repeat containing G protein-coupled receptor 5)
- LPCAT1 (lysophosphatidylcholine acyltransferase 1)
- MAOB (monoamine oxidase B)
- MMP12 (matrix metallopeptidase 12)
- MTA1 (metastasis associated 1)
- MTSS1 (MTSS I-BAR domain containing 1)
- MYCN (MYCN proto-oncogene, bHLH transcription factor)
- NETO2 (neuropilin and tolloid like 2)
- PAPSS2 (3'-phosphoadenosine 5'-phosphosulfate synthase 2)
- PDZRN3 (PDZ domain containing ring finger 3)
- PIEZO1 (piezo type mechanosensitive ion channel component 1 (Er blood group))
- PXMP2 (peroxisomal membrane protein 2)
- RARRES1 (retinoic acid receptor responder 1)
- RHOBTB3 (Rho related BTB domain containing 3)
- RXRA (retinoid X receptor alpha)
- SCARB1 (scavenger receptor class B member 1)
- SLC27A2 (solute carrier family 27 member 2)
- SOX11 (SRY-box transcription factor 11)
- SRD5A1 (steroid 5 alpha-reductase 1)
- TENT4A (terminal nucleotidyltransferase 4A)
- TMEM176A (transmembrane protein 176A)
- TMEM176B (transmembrane protein 176B)

Set: LJP008 HEPG2 24H-decitabine-10
